Organism: Homo sapiens
Source: Enrichr library LINCS L1000 Chem Pert
Set type: genes differentially expressed after treatment with a drug or compound
Resource: https://clue.io/

Up-regulated or higher (112):
- MPP3 (MAGUK p55 scaffold protein 3)
- OLFML2B (olfactomedin like 2B)
- PTMA (prothymosin alpha)
- CLN5 (CLN5 lysosomal BMP synthase)
- TLE4 (TLE family member 4, transcriptional corepressor)
- SIRT3 (sirtuin 3)
- NPAS2 (neuronal PAS domain protein 2)
- NASP (nuclear autoantigenic sperm protein)
- KIR3DL1 (killer cell immunoglobulin like receptor, three Ig domains and long cytoplasmic tail 1)
- DDX28 (DEAD-box helicase 28)
- RENBP (renin binding protein)
- TAF6 (TATA-box binding protein associated factor 6)
- BTN2A2 (butyrophilin subfamily 2 member A2)
- ADGRG1 (adhesion G protein-coupled receptor G1)
- IPO7 (importin 7)
- MYO1F (myosin IF)
- PIGF (phosphatidylinositol glycan anchor biosynthesis class F)
- WDR59 (WD repeat domain 59)
- WSB1 (WD repeat and SOCS box containing 1)
- POU3F2 (POU class 3 homeobox 2)
- SEPTIN6 (septin 6)
- ITCH (itchy E3 ubiquitin protein ligase)
- PPIA (peptidylprolyl isomerase A)
- PPP6R1 (protein phosphatase 6 regulatory subunit 1)
- MSX1 (msh homeobox 1)
- CACNA1I (calcium voltage-gated channel subunit alpha1 I)
- EPHB2 (EPH receptor B2)
- KDM4A (lysine demethylase 4A)
- MTMR7 (myotubularin related protein 7)
- ARSD (arylsulfatase D)
- ADCY9 (adenylate cyclase 9)
- MRPL24 (mitochondrial ribosomal protein L24)
- FAM234B (family with sequence similarity 234 member B)
- ARHGAP19 (Rho GTPase activating protein 19)
- DDB2 (damage specific DNA binding protein 2)
- MLNR (motilin receptor)
- NRXN3 (neurexin 3)
- ENPP1 (ectonucleotide pyrophosphatase/phosphodiesterase 1)
- MIS18A (MIS18 kinetochore protein A)
- COX7C (cytochrome c oxidase subunit 7C)
- PSMA1 (proteasome 20S subunit alpha 1)
- MT1G (metallothionein 1G)
- KIF15 (kinesin family member 15)
- MBNL1 (muscleblind like splicing regulator 1)
- NBR1 (NBR1 autophagy cargo receptor)
- CTBP2 (C-terminal binding protein 2)
- WWC2 (WW and C2 domain containing 2)
- TBXA2R (thromboxane A2 receptor)
- RETSAT (retinol saturase)
- PRL (prolactin)
- AKAP13 (A-kinase anchoring protein 13)
- ITGB5 (integrin subunit beta 5)
- TMEM106C (transmembrane protein 106C)
- NR4A1 (nuclear receptor subfamily 4 group A member 1)
- GOLGA1 (golgin A1)
- HNRNPA3 (heterogeneous nuclear ribonucleoprotein A3)
- SLC17A7 (solute carrier family 17 member 7)
- MEIS3P1 (Meis homeobox 3 pseudogene 1)
- NOP14-AS1 (NOP14 antisense RNA 1)
- ITPK1 (inositol-tetrakisphosphate 1-kinase)
- CDC14B (cell division cycle 14B)
- NSUN6 (NOP2/Sun RNA methyltransferase 6)
- YRDC (yrdC N6-threonylcarbamoyltransferase domain containing)
- HACL2 (2-hydroxyacyl-CoA lyase 2)
- COPS8 (COP9 signalosome subunit 8)
- ITIH4 (inter-alpha-trypsin inhibitor heavy chain 4)
- KLK13 (kallikrein related peptidase 13)
- PRAMEF11 (PRAME family member 11)
- NTRK2 (neurotrophic receptor tyrosine kinase 2)
- LONP2 (lon peptidase 2, peroxisomal)
- IFNA16 (interferon alpha 16)
- NSUN5 (NOP2/Sun RNA methyltransferase 5)
- LOX (lysyl oxidase)
- WASHC3 (WASH complex subunit 3)
- CALU (calumenin)
- KCNJ12 (potassium inwardly rectifying channel subfamily J member 12)
- HUS1 (HUS1 checkpoint clamp component)
- NCR3 (natural cytotoxicity triggering receptor 3)
- CIRBP (cold inducible RNA binding protein)
- GJD2 (gap junction protein delta 2)
- ANXA11 (annexin A11)
- AP3B1 (adaptor related protein complex 3 subunit beta 1)
- NOX5 (NADPH oxidase 5)
- H1-10 (H1.10 linker histone)
- LMX1B (LIM homeobox transcription factor 1 beta)
- AGER (advanced glycosylation end-product specific receptor)
- ATP5MJ (ATP synthase membrane subunit j)
- HTR3A (5-hydroxytryptamine receptor 3A)
- NR4A2 (nuclear receptor subfamily 4 group A member 2)
- TNFAIP8 (TNF alpha induced protein 8)
- ATP5PF (ATP synthase peripheral stalk subunit F6)
- NOX4 (NADPH oxidase 4)
- ERBIN (erbb2 interacting protein)
- RAB3GAP2 (RAB3 GTPase activating non-catalytic protein subunit 2)
- MTERF4 (mitochondrial transcription termination factor 4)
- KCNA10 (potassium voltage-gated channel subfamily A member 10)
- FERMT2 (FERM domain containing kindlin 2)
- PRAME (PRAME nuclear receptor transcriptional regulator)
- PDLIM4 (PDZ and LIM domain 4)
- PPFIBP2 (PPFIB scaffold protein 2)
- ITGA2B (integrin subunit alpha 2b)
- HUNK (hormonally up-regulated Neu-associated kinase)
- NRP1 (neuropilin 1)
- ZNF132 (zinc finger protein 132)
- CLCNKB (chloride voltage-gated channel Kb)
- NUBP2 (NUBP iron-sulfur cluster assembly factor 2, cytosolic)
- IL13RA1 (interleukin 13 receptor subunit alpha 1)
- MAP2K2 (mitogen-activated protein kinase kinase 2)
- SRCAP (Snf2 related CREBBP activator protein)
- OTOF (otoferlin)
- PPP2R5D (protein phosphatase 2 regulatory subunit B'delta)
- COCH (cochlin)

Down-regulated or lower (161):
ADAM20, ADH5, AGPAT4, AKAP10, AKT3, ALDH9A1, ALDOA, ALMS1, AMPD3, AMT, AMZ2, ANGEL2, ANKRD12, AP3S2, APOC4, APRT, ARHGAP28, ASAP3, ASGR1, ASGR2, ASIC3, ASPH, ASPHD1, ATF4, ATP6V0C,
ATP6V1E1, ATP9A, AURKA, BAD, BAMBI, BCAT2, BCR, BFAR, BMP7, BRCA2, BTF3, BUB1, C11orf71, C14orf93, C2CD2, CA12, CA4, CABP1, CACYBP, CADM4, CALML5, CALR, CARD10, CASKIN2, CASP1,
CCDC144A, CCHCR1, CCL18, CD33, CD69, CD81, CDC14B, CDC25B, CDH2, CDK14, CDV3, CENPC, CHIC2, CHMP6, CHN2, CLEC1B, CLINT1, CLN3, CNOT4, COASY, COL2A1, CPNE1, CR2, CRB1, CYLD,
CYP1A1, DCC, DDR1, DENR, DNAH3, DNAJC1, DNM1, DSG2, DUSP22, DVL3, EIF5B, ELAVL4, EML3, ENOX2, EP300, EPRS1, EXOC7, FAM163A, FBXO11, FCAR, FICD, FOXG1, FZD1, GALR1, GJB5,
GPR65, GPX1, GRK5, GRN, GYS1, GZMB, H2BC8, HDAC6, HECW1, HFE, HIKESHI, HLA-DMA, HOOK1, HPCAL4, HPRT1, HSD17B11, ICAM3, IFNA2, ILRUN, KIT, KLHDC2, LAMA3, LINC01558, LINC01565, LRP10,
MAMLD1, MAPKAPK2, MFSD1, MNAT1, MSH6, MUC1, MYL9, NFKB2, NPHP4, NPRL2, NRF1, NTRK2, NUP93, NUS1P3, PAK4, PHKG2, PLS1, PSMD2, PTK2B, RAB21, RAI14, RECK, RFX5, RNH1, SCP2,
SFN, SKIC2, SMC1A, SPP1, TBP, TOP2A, TRIM13, USP14, ZMYM2, ZNF821, ZNF862

Gene list: CPC014 ASC 24H-hy-11001-10.0
